# CRCGN016_MCF10A.TP53.M_24H:H18

Organism: Homo sapiens
Source: Harmonizome dataset Carcinogenome Chemical Perturbation Carcinogenicity Signatures
Set type: small molecule perturbation
Association: gene-small molecule perturbation associations by differential expression of gene following small molecule perturbation
Measurement: gene expression by L1000 assay

tert-butylhydroquinone 11.22 um perturbation at 24 h in MCF10A.TP53.M (Carcinogenome)

Increased expression (10):
- TXNRD1 (thioredoxin reductase 1)
- AGL (amylo-alpha-1,6-glucosidase and 4-alpha-glucanotransferase)
- TRIM13 (tripartite motif containing 13)
- DNAJB2 (DnaJ heat shock protein family (Hsp40) member B2)
- TLR4 (toll like receptor 4)
- WIF1 (Wnt inhibitory factor 1)
- ZMIZ1 (zinc finger MIZ-type containing 1)
- SLC39A7 (solute carrier family 39 member 7)
- CTDSP1 (CTD small phosphatase 1)
- HNRNPM (heterogeneous nuclear ribonucleoprotein M)

Decreased expression (25):
COG2, TIMM9, CD44, CAB39, NSDHL, ENOPH1, ATP6V1D, PCNA, ITFG1, PPP2R5E, MSMO1, SGK1, SNRPB2, CETN2, FOS, ACTR10, EOLA1, COX16, CLTB, PANK2, LY86, COPS4, KRT76, RGS2, RAP1A
